Organism: Homo sapiens
Source: Harmonizome dataset LINCS L1000 CMAP Chemical Perturbation Consensus Signatures
Set type: small molecule perturbation
Association: gene-small molecule associations by differential expression of gene following small molecule perturbation
Measurement: gene expression by L1000 assay

Increased expression (233):
ABCB7, PIN4, IGBP1, MAPK10, ZNF253, RCOR3, ZNF43, TERF2, EXD2, DCTN4, CSTF2, ERMAP, ATP8B4, CTPS2, AHCYL2, NDUFB2, CEP350, SEC31B, PTER, ACP6, RRAGB, RUFY3, PTEN, MLYCD, GATD3,
RPS11, KAT7, ZNF85, ATP5MC2, TPCN1, FAM184A, MTARC1, MRPL48, VPS35L, STX17, GORASP1, PHKA1, BCKDHB, OGFRL1, CASP9, ADAMDEC1, HGSNAT, GMPR2, PLP2, TRADD, MRPL40, TZMP1, KIF13A, PEX1, EVC,
TCEAL1, ZSCAN32, ITPR1, ZNF93, ACO1, TMEM43, ORAI3, MCOLN3, ATG14, PHC1, TMEM242, COA3, LY6G5C, NUP205, PDK2, HDDC2, MORC4, ZNF292, ATM, ZNF274, CD86, METTL3, RRP8, SEPHS1, M6PR,
BCL2L14, MRPS14, MRPS33, COX15, GRIA2, LINC00339, PDE8B, MERTK, CPLANE1, TMCO6, TEX15, ZMYND11, POLA1, GATAD1, IKBKE, CD163, ANKRD13C-DT, ALPK3, ZNF208, DET1, LDAF1, RAB27A, SLIRP, PTCD2, MCM9,
GSTM4, NR3C2, HLA-F-AS1, INTS9, TRPC1, OR52A1, GABPA, PLD1, HINFP, SLAMF8, TBC1D12, CA8, LETMD1, NSMAF, APIP, IKBKB, SMG8, SETMAR, RIN2, TARBP2, SNHG32, COMT, ING3, WDR59, TLR1,
NSMCE4A, DIAPH2, USP24, POMZP3, CAPG, LRCH3, TGFBR1, TRIM13, CDC14B, TMEM135, RASA2, PAX8, SLCO1C1, DIP2C, KYAT1, KLRB1, FCGBP, MITF, LDHB, TMLHE, GPR65, MAGI2, POLR3K, SDR39U1, CXCL11,
CDKN2C, ZFX, MLLT10, HIKESHI, APPL1, NBAS, AMPD3, BIRC3, KCNJ16, COQ7, CZIB, SPART, TBX3, ZNF117, CGA, NUBP1, PHLPP2, SLCO2B1, ZNF195, PAXIP1, SCAMP1, HK2, PLIN2, CTSH, KCTD14,
CPEB1, POLR2C, NAE1, NEK4, ACOX3, ALDH1A1, STX4, MRPL23, LXN, LEPROT, ACVR2B, C1orf54, WIPF1, RAB38, LRRC14, PDK3, GSAP, GGA2, TAAR3P, EXOC2, FAM114A2, PSG7, SETD6, NUDT13, RNGTT,
VPS13D, PRMT2, ZC3HAV1, CAB39L, TFEC, PEX7, TRIM23, CAPN7, TMEM231, TRIP11, ZNF273, SERPINB3, DENND2B, RFTN1, KLHL3, CRKL, HLA-DMB, MBTPS2, FGF1, PEF1, PHLPP1, UBE2L3, NME3, POLI, MAP3K7CL,
PIGP, MYOC, ZNF45, LSM3, KAT8, CATSPERB, ANKRD26, PDK4

Decreased expression (350):
FUT1, DAGLA, MAST1, FXYD7, PDGFB, SRY, NOVA2, RS1, PRKCG, MMP17, DHX34, PRKACA, FETUB, CBARP, NDOR1, CEND1, DCAF15, CALY, E2F1, PCDHA6, CELP, NTRK1, KCTD17, OPRD1, FGF18,
KLK5, PRRG3, PELI1, ALOXE3, SLC26A1, TRPV4, CD79A, SLC6A11, OVOL1, GJA3, EMILIN1, ACTL7A, PAPSS2, S100G, OXCT2, KCNJ4, SOX3, MEST, PLXNB3, PHF24, MAPKBP1, TFAP2A, PCDHB8, CPNE6, TREX2,
CR1, ROBO4, SMTN, NPPC, CASS4, AGER, CRYBA4, AANAT, KCNQ2, GAS8-AS1, SLC12A9, MUC6, SYN1, MYDGF, RFX1, ITIH1, ATP8B3, TONSL, HTR3B, PLA2G2F, DOT1L, CRP, CPTP, SLC4A3, RGS14,
DOK3, TUBA4A, WDR62, EPHB3, PTH1R, HOXD3, SLC13A4, RASIP1, PDYN, GRK2, IL36RN, IL17B, ARHGAP28, HCG9, ELAVL2, RAB40C, MIIP, CCNE1, ARTN, WNT7A, MAPK8IP2, HIC1, NSG1, TMSB10, RAB11B,
PRR36, PACS1, SOX18, GAS2, CCDC40, ATG3, PSMD5, ABCD1, DUX4L8, STMN3, TSSK2, POU3F3, ELAC2, GPR173, MYH13, CSF3, EHD4, NOTCH1, PLEKHH3, AFDN-DT, ILKAP, H1-1, SHISAL1, SLC9A3, HSD17B1,
PMS2P4, EMX1, APCS, IL1A, CAV3, PRM2, CFHR5, HSPB3, FDPS, LRRC3, HEYL, GSC2, GADD45A, EPPK1, PROC, NAPA, NEUROG2, ATOSB, TH, RBFOX1, PRR15L, NPPA, MLLT1, PPIL6, SYNGR4,
GJA5, CBX2, OMP, TES, TNNT1, PADI3, GP9, PRDM8, PNMA3, MAP4K2, TNNI2, MASP1, ETS1, IGF2-AS, NMUR1, TGM3, CLDN11, FCMR, HOOK1, EVX1, ABCA6, ZNRF4, MYL2, REEP1, ZC3H13,
ALX4, SH3BP2, SBNO2, BRDT, ELOVL6, PRSS50, CHODL, F2RL1, CHPF, ENG, MRPL41, DUSP2, SEMA6B, TNNI3, OXT, LGI2, COLGALT1, ZNF667, IDUA, CTSD, ZGPAT, OSBPL2, KRT81, CYP4F2, ARHGEF1,
PDHA2, GCNT4, CASKIN2, CACNA1C, EXTL1, CYTH2, CYP2D7, LMTK1, ICAM5, TSEN34, ESM1, CLDN9, TOP6BL, PITPNM3, FAM182A, GFOD1, FZD9, SLC38A4, NLGN4X, GTF2A1, NES, ADGRB2, TRAPPC8, ALPL, GALR2,
SPCS3, PAX7, CKM, FBXO24, C8B, CNOT3, BAIAP2, PHACTR4, CD200, SLC26A6, RARG, COL9A1, ADGRB1, PCDHA3, OR2H1, TNNC2, C8G, FGF8, ACTN3, CLDN14, CALHM2, PTGER1, CLSPN, PCDHB6, DPYSL2,
ARG1, TUBA3D, ADAM29, DAPK3, MROH7, SNCB, ANKRD53, PPP6R2, LHX3, WNT6, SST, EPN1, SLC25A32, C9, KCNQ4, DKKL1, MAGEA11, TRAF4, CPN2, STX11, ARHGAP4, ARR3, LSP1, CELA3B, EFNA2,
SYT13, PRKCE, EPYC, GRK1, ORM1, F10, CCDC9, ASCC3, UGT2B4, RCC1, KANK3, MAP2, CATSPERZ, TTR, EDN1, SHH, PODXL2, CBX4, SCRT1, SNTG2, POU6F2, PNOC, PRKCB, TMEM59L, MTSS2,
DUSP9, NAT8B, OPRL1, S1PR5, ALPP, RUSC2, KLHL41, CTSF, FBXW7, RUNDC3A, ATP1A3, CCAR2, SOX14, PRMT2IP, COLEC11, KCNF1, CCDC134, KIAA0513, FKBP8, LAMB1, NRG1, KDM6B, ZNF821, CYTH4, TSSK1B,
CSRP3, SSTR4, NOL3, ADGRL1, GCKR, BOK, CPA2, TACR3, IRF3, CELA2A, HPR, RGS3, NUCB1, PDIA3, SHANK1, HK3, CCDC198, CBFA2T3, DNAH17, ACVRL1, ZNF549, PLD2, ACTL7B, TNNT3, EFNB1

Gene set: BRD-K82814367
